Organism: Homo sapiens
Source: Enrichr library LINCS L1000 Chem Pert Consensus Sigs
Set type: genes differentially expressed after treatment with a drug or compound
Resource: https://maayanlab.cloud/sigcom-lincs/#/Download

Up-regulated or higher (247):
PPIB CHEK1 PLK1 COG7 GATM OLFM4 SATB2 JCHAIN ADIRF KRT17 CCNB1 ENC1 METRN PSIP1 REL CCNA2 TPM2 BCL11A CYP1B1 FABP1 GLUL TOX ICAM3 TMEM100 TNNT1
IL13RA2 AUTS2 NR3C1 MNAT1 TCFL5 TRAF4 GZMB SERPINB1 LY6D FAM107A EVI2A COL6A1 SRGN BZW2 PAF1 ANXA6 RALY PCK1 FAM171A1 PDIA3 KRT5 SOX9 USP7 BCAT1 SLC75A1
PRAME MUC16 CLCA4 CXCL13 PGGHG HSPB1 COL9A3 AKR1B10 CIAO3 PI3 SPATS2L CCND1 KLHL9 PALLD RHCG SPRR1B LGALS1 PDE4B PLPP3 CH25H STAT3 ARL4A FUS NMB HERPUD1
IGFBP5 IARS2 DHRS2 EYA2 S100P HIPK3 FEZ1 MED24 IL1B FCHSD2 RAB14 CARHSP1 IL6 DACH1 FGFBP1 S100A2 SPIN1 CXCL8 KRT6A PTCH1 DRC9 LMO4 CSTA MXRA7 KLF5
TPX2 RNF167 CD40 TOR1AIP1 SLPI HOXB7 TRPV2 KRT13 FOXG1 SH3BP4 UBE2C NME4 NEBL LYPD1 MMP10 NR2F1 GMDS CAPN2 PRSS21 MAB21L2 FGFR2 PTGDS MMP3 PLTP ESD
NCAPD2 TPBG GRIA2 SERPINI1 DLX2 ERAP2 CFAP298 CD200 SMAD5 SST MECOM IFIT1 SPP1 IMPDH2 CXCL6 SPRR3 ITM2C PIP UCHL1 SLC2A5 CDC42 SDC2 RNH1 STC1 RGS4
MAP2K6 EDNRB AQP3 EFNB2 UAP1 ID1 ID3 BAALC PLP1 CCNG1 COL6A2 ALDH1A3 ADAMTS1 HAT1 PRPF4 KRT14 FGF2 MIS18A ZG16 ADCY3 MEF2C NUCKS1 SERHL2 DEFB1 PTX3
ZNF395 HSPD1 TAC1 CCNF PLAT ASXL2 S100A7 TRAF3IP2 GSTZ1 NPRL2 PDLIM1 RND3 EZR ADD3 CP ETNPPL AHNAK RBM34 DLK1 EIF5A MARCKS CFAP20 S100A9 ITGB1BP1 GPM6B
ZNF423 PLSCR1 DCXR MMP12 PRMT1 ENPP2 CYBA MRTFB CXADR MAL IDH2 SPON1 HMGA1 HSPA2 NR4A2 TOMM20 PDGFRA POU2AF1 PLCB1 RHOB SFN SOX17 GNAI1 FERMT2 KLF9
SNAP25 PRSS3 CORO1A CD83 RCAN1 FGFR3 MSX1 FAIM ANXA2 TARBP1 PENK PRKCQ SPRR1A EFCAB11 MAN1A1 NSL1 MSL1 S100A10 MLF1 CPNE1 ABCG2 PGAM1

Down-regulated or lower (244):
ABCC10 ABCC3 ABCC5 ABHD2 ACAD8 ACADVL ACSL1 ADAM9 ADCY1 ADGRE5 ADGRF5 ADIPOQ ADO AGR2 AHNAK2 ALOX5 AMIGO2 AOC3 APLP2 APOC1 ARHGEF7 ARMCX1 ASPN AZGP1 BEX1
BEX3 C1QA C2CD5 CCDC92 CCN3 CD163 CD1B CD1C CD1E CD36 CD55 CD84 CDC34 CELF1 CELF2 CEMIP CHAC1 CHN2 CIDEA CILP CLEC7A COL10A1 COL16A1 COXFA4 CPB1
CPM CPVL CREBL2 CRYAB CTSD CTSE CXCL2 CYP4B1 DAPK1 DDAH1 DEGS1 DEPP1 DHDDS DLC1 DNAJA3 DNAJC12 DPP4 E2F3 EDRF1 EEF1A2 ELF5 ELOVL4 ELP1 EPB41L3 EPS8
ETF1 ETNK1 EVI5 EXPH5 EXT1 FABP5 FASTKD5 FILIP1L FLRT3 FZD7 GAS1 GDF15 GHR GNA15 GRAMD4 GSPT2 GUCY1A1 HABP2 HERC1 HLA-B HMG20B HOXB2 HOXC10 HOXC6 HPGD
HSD17B2 HSD17B6 HTR2B IKZF1 IPO13 ITGAE ITGB2 IVD KCND3 KCNN2 KLC1 KLHL20 LARP4 LAT2 LDOC1 LGMN LMOD1 LONP1 LPCAT1 LPL LSM5 LY6E LYZ MAF MAOA
MARCKSL1 MARCO MAST2 MBOAT2 MEST MFGE8 MGLL MICU2 MLPH MRPL57 MT1E MTCL1 MTRR MXRA5 MYO6 NAA16 NADK NID2 NINJ2 NKX2-1 NOX4 NPL NPY1R NQO2 NUP58
NUSAP1 NVL OLFM1 OTUD3 PCNX4 PDGFRL PDLIM5 PELO PGRMC2 PIEZO2 PIK3C2B PLA1A PLA2G4C PLA2G7 PLAAT3 PLEKHM1 PLIN1 PLIN2 PLXDC1 PLXNB2 POMZP3 POSTN PPBP PRDX2 PRELP
PRKAR2B PRP4K PSTPIP2 PTK2 PTPRE PXDN RCOR1 REEP1 RET RFTN1 RHOBTB1 RNF128 RNPS1 RRS1 RTN1 RTN2 RUFY2 SALL2 SCGB1D2 SDC3 SFTPA2 SFTPB SHOX2 SIDT2 SIGLEC1
SLC24A3 SLC34A2 SLCO1B3 SMCHD1 SMPDL3A SNCA SNX10 SOCS2 SORT1 SPOCK1 SPON2 SRC ST3GAL5 STIMATE STK38L STS TAF2 TCN1 TENM1 TENT4A TFRC TIMP1 TLE2 TLN1 TMEM158
TMEM176B TMSB15A TOGARAM1 TRAPPC11 TRIB2 TRIO TSPYL5 TST TTC39A TUT7 UBB UBR4 WASF1 WWP1 YTHDC2 YTHDF1 ZBTB20 ZMYM2 ZNF117

Set: Fidarestat
